Organism: Homo sapiens
Source: Harmonizome dataset Carcinogenome Chemical Perturbation Carcinogenicity Signatures
Set type: small molecule perturbation
Association: gene-small molecule perturbation associations by differential expression of gene following small molecule perturbation
Measurement: gene expression by L1000 assay

Increased expression (74):
CDPF1 DDB2 CCNE2 FAT1 FCHO1 ST6GALNAC2 SPAG4 RGS2 CASP7 CGRRF1 INPP1 GATA2 STAP2 DHRS2 LOXL1 PCNA BAX PTGS2 MKNK1 GCH1 COMP FDXR CCP110 CCNE1 EGLN3
MAPKAPK5 PHLDA3 SCCPDH RAP1GAP BMP2K SESN1 DCK SIGLEC15 UNG NAGK DUSP14 FASN FLT4 VASH2 CTSK ZNF467 ARHGAP25 ADH5 ANKRD37 MAB21L1 WIF1 BSDC1 CADM1 DYRK3 RMDN3
TLR3 ZNF548 TMEM140 TRIM22 GSTM4 LIMK2 MOXD1 ASL ADAM2 ZNF136 PMAIP1 OLFML1 CCDC15 P2RY14 AGR2 DAAM2 RABGGTA CLN8 CYP26A1 ATG4A PLEKHO1 MMUT MMP11 MPC2

Decreased expression (97):
- CDC20 (cell division cycle 20)
- PLK1 (polo like kinase 1)
- UBE2C (ubiquitin conjugating enzyme E2 C)
- PSRC1 (proline and serine rich coiled-coil 1)
- KIF20A (kinesin family member 20A)
- THAP11 (THAP domain containing 11)
- CDC25B (cell division cycle 25B)
- TOP2A (DNA topoisomerase II alpha)
- KIF14 (kinesin family member 14)
- AURKA (aurora kinase A)
- CCNB2 (cyclin B2)
- KIF4A (kinesin family member 4A)
- NCAPD2 (non-SMC condensin I complex subunit D2)
- BASP1 (brain abundant membrane attached signal protein 1)
- DSG2 (desmoglein 2)
- LBR (lamin B receptor)
- PPP2R5E (protein phosphatase 2 regulatory subunit B'epsilon)
- CDCA3 (cell division cycle associated 3)
- ACOT9 (acyl-CoA thioesterase 9)
- CCNB1 (cyclin B1)
- HMMR (hyaluronan mediated motility receptor)
- CAB39 (calcium binding protein 39)
- ITGAE (integrin subunit alpha E)
- PIMREG (PICALM interacting mitotic regulator)
- CENPA (centromere protein A)
- TAC4 (tachykinin precursor 4)
- DLGAP5 (DLG associated protein 5)
- YKT6 (YKT6 vesicular SNARE protein)
- TPX2 (TPX2 microtubule nucleation factor)
- ASPM (assembly factor for spindle microtubules)
- CCNA2 (cyclin A2)
- NEK2 (NIMA related kinase 2)
- TCERG1 (transcription elongation regulator 1)
- BIRC5 (baculoviral IAP repeat containing 5)
- GPSM2 (G protein signaling modulator 2)
- MYC (MYC proto-oncogene, bHLH transcription factor)
- TOMM34 (translocase of outer mitochondrial membrane 34)
- DEPDC1 (DEP domain containing 1)
- HJURP (Holliday junction recognition protein)
- GTF2E2 (general transcription factor IIE subunit 2)
- VDAC1 (voltage dependent anion channel 1)
- RRS1 (regulator of ribosome synthesis 1)
- MSN (moesin)
- CD44 (CD44 molecule (IN blood group))
- TIMP1 (TIMP metallopeptidase inhibitor 1)
- PTTG1 (PTTG1 regulator of sister chromatid separation, securin)
- CKAP5 (cytoskeleton associated protein 5)
- JADE2 (jade family PHD finger 2)
- FAM168B (family with sequence similarity 168 member B)
- TTK (TTK protein kinase)
- DHRS7 (dehydrogenase/reductase 7)
- CDCA8 (cell division cycle associated 8)
- RAI1 (retinoic acid induced 1)
- RACGAP1 (Rac GTPase activating protein 1)
- CCNF (cyclin F)
- TACC3 (transforming acidic coiled-coil containing protein 3)
- CDC25C (cell division cycle 25C)
- CDKN3 (cyclin dependent kinase inhibitor 3)
- MKI67 (marker of proliferation Ki-67)
- LOC124908558 (X antigen family member 1-like)
- SYNGAP1 (synaptic Ras GTPase activating protein 1)
- P2RX5 (purinergic receptor P2X 5)
- KLHL21 (kelch like family member 21)
- TXNDC9 (thioredoxin domain containing 9)
- CEP55 (centrosomal protein 55)
- TSEN2 (tRNA splicing endonuclease subunit 2)
- KIF23 (kinesin family member 23)
- TRAP1 (TNF receptor associated protein 1)
- IMP4 (IMP U3 small nucleolar ribonucleoprotein 4)
- TROAP (trophinin associated protein)
- GOLT1B (golgi transport 1B)
- PPP2R3C (protein phosphatase 2 regulatory subunit B''gamma)
- TOP2B (DNA topoisomerase II beta)
- NGRN (neugrin, neurite outgrowth associated)
- CDKN1B (cyclin dependent kinase inhibitor 1B)
- CLPX (caseinolytic mitochondrial matrix peptidase chaperone subunit X)
- DHX29 (DExH-box helicase 29)
- FBXO7 (F-box protein 7)
- ARL6IP1 (ARL6 interacting reticulophagy regulator 1)
- CD81 (CD81 molecule)
- CKAP2 (cytoskeleton associated protein 2)
- MT1X (metallothionein 1X)
- G3BP1 (G3BP stress granule assembly factor 1)
- BORA (BORA aurora kinase A activator)
- BICRAL (BICRA like chromatin remodeling complex associated protein)
- TATDN2 (TatD DNase domain containing 2)
- OXSR1 (oxidative stress responsive kinase 1)
- CETN3 (centrin 3)
- CDK5RAP1 (CDK5RAP1 mitochondrial tRNA methylthiotransferase)
- COPZ1 (coat protein complex I subunit zeta 1)
- CENPF (centromere protein F)
- CENPB (centromere protein B)
- SNRPB2 (small nuclear ribonucleoprotein polypeptide B2)
- KIF18A (kinesin family member 18A)
- MRPS2 (mitochondrial ribosomal protein S2)
- WDR74 (WD repeat domain 74)
- PRC1 (protein regulator of cytokinesis 1)

Gene list: CRCGN016_MCF10A.WT.HP_24H:O19
tegafur 102.01 um perturbation at 24 h in MCF10A.WT.HP (Carcinogenome)
